# FLI1 KD HUMAN GSE27524 CREEDSID GENE 1598 DOWN

Organism: Homo sapiens
Source: ChEA3 benchmark signatures
Content: genes that go down after a single transcription factor is knocked out, knocked down or overexpressed (GEO study)

Genes (158):
ARHGAP19, NKX2-2, DLX5, POU1F1, CXCR4, CDC20, XAGE1B, TEAD4, SLCO5A1, AMOTL2, PMCH, EPB41, CITED2, NPY, MARCHF1, FDX1, RNFT2, POP1, BIRC5, TNNT1, VRK1, ZBTB16, GSTM4, SHISAL1, RBM38,
KMO, TPSAB1, TRPM4, ADRB3, DKK2, PECR, SKP2, AUNIP, BCKDHB, MGAT4C, PCSK2, NEK2, PLS1, PSAT1, RPP25, ADAMTS1, PPP1R1A, LYRM1, FCGRT, CCND1, GNA14, RCOR1, CHN2, NUDT15, NR0B1,
PKMYT1, PRKCB, ZDHHC3, CXADR, SSX2B, PEG3, CER1, DLG2, RAP1GAP, IL1RAP, RUBCNL, KRT17, MMACHC, PDSS1, DLGAP1, IGF1, CTSV, CES1, KBTBD11, PCDH8, ARHGAP11A, ADGRG2, PPP4R3B, SLC5A6, CDT1,
LMO3, MYOM2, UTP20, CDC25A, CSPG5, HOXD13, XPO4, TPSB2, XRCC3, NUDT1, PTGER3, FZD1, SLC15A2, POU4F1, OR2A9P, PKP1, ARC, SLC68A1, NDUFAF4, STEAP1, C7, HOOK1, GFRA2, MNS1, RAB11FIP1,
TFAM, TMSB15A, DCLRE1A, GRP, NDST4, TFEC, TBC1D5, UTS2, KALRN, NELL2, PADI2, NCKAP1L, TSPAN8, CDH8, CHEK2, PENK, ORC1, FAS, ETS2, ABHD6, CENPN, ZIC3, OSTM1, BCL11B, CNTNAP2,
ZNF124, SLC24A3, NPY1R, NPY5R, CALCB, E2F1, PUS1, ZNF239, DAB1, SULT1E1, FLI1, CLSTN2, SUV39H2, NDC1, UCP2, PLK1, CLDN1, SORD, ACTN2, DAPK1, CEP72, CDKN3, CUTC, OIP5, RHOH,
MRS2, PCDH7, TRHDE, PRPH, POLQ, MCM3AP-AS1, GYG2, CPB2
